Gene list: Prestwick-967-7346
Species: Homo sapiens
Database: Harmonizome dataset CMAP Signatures of Differentially Expressed Genes for Small Molecules
Set type: small molecule perturbation
Association: gene-small molecule associations by differential expression of gene following small molecule perturbation
Measurement: gene expression by microarray

Increased expression (99):
TBC1D5 WNK1 OASL LOC257152 PDLIM7 TRAF6 OVGP1 ZC3H7B NOL10 WAS PRB3 SLC52A1 CACYBP INPP1 S100A8 SNAPC5 RASL11B MDM2 POLR1HASP CLCN5 CDC25C B4GALT6 PXN DRD2 LRP12
ATXN2L RPS14 PSMD11 TMPRSS2 MAP3K8 BAG4 EDEM1 ZNF821 OPLAH TRAPPC9 SLC6A6 RAB30 MYLK GCNT1 RANBP1 ING4 GRK5 CACFD1 HSF2 CD8A MOCS1 GPR143 SUGP1 MAP4 SIRT5
CASP8 SBF1 PMCH NR3C1 MZF1 CEP162 MLXIP PAX2 PROS1 KLF12 SRP72 SLC45A2 TAB1 ZXDB KCNS1 PLCB3 JADE2 MAP1A TNK1 PHLDA1 PDGFA AHI1 RNF2 ARHGEF4 COQ7
APBB2 RBMS2 UBXN1 GPR37L1 AURKA EYA3 IGFBP5 GMEB1 ARMCX2 S100A9 PDAP1 WIZ PDK2 MOGAT2 TTC9 MYOF DPF1 NF1 DVL2 AP5Z1 MED14 PSG1 NF2 AGMAT

Decreased expression (99):
TCTN1, IFI6, PPT2, ULBP2, CAPN15, KDM5C, LGALS3BP, ONECUT2, FLVCR2, FBXW12, ZNF227, GBP2, CTDP1, NOCT, VSIG10, APBB3, MKLN1, FAAH, SLC20A2, INPPL1, LMO2, ANKZF1, TMCC2, CHIC2, ZFP30,
ZNF276, SCN1B, ZNF205, HPN, SERTAD3, ZNF506, IPO8, EMSY, DNALI1, SH2D4A, RTL10, BTF3P12, SSBP3, LOC730101, HIVEP3, ITPKB, ECH1, FLJ11710, RPUSD2, BTBD2, IRF1, METTL2B, VPS39, FSTL3, MNS1,
VPS33A, SARS2, RRP9, ZMYM3, EHHADH, GAREM1, TBX19, INCENP, ZNF623, AP1S1, IMPACT, USB1, GIT1, URGCP, SNAI2, MCOLN3, GRB7, CLCF1, KREMEN2, ZNF432, MATK, H4C6, TGFBRAP1, GSTT1, RASA2,
AGPAT3, FAAP24, ZNF16, AXIN1, IFT81, RBL1, CD302, KCNF1, PLD2, GPC3, SUZ12P1, ATAD5, IRF9, CENPT, MXD3, PCDHB8, MECR, CEBPA, CCNO, PIM2, KLF7, ASPHD1, CCZ1B, DDX54
